Organism: Homo sapiens
Source: Enrichr library LINCS L1000 Chem Pert
Set type: genes differentially expressed after treatment with a drug or compound
Resource: https://clue.io/

Up-regulated or higher (41):
IDS, SGF29, SMYD3, CRYGB, ANO2, PPP1R14B, PHKB, IMPG2, PGRMC1, CFH, PNOC, ABCA5, IFNA2, ATP2A3, EMC7, AQP1, CASP6, CD8B, ITSN1, OXCT1, ARHGEF6, DPM2, PIGB, IDUA, ABCD3,
VAV3, HOMER2, TCF7, GDI2, SFN, CENPS, ADCYAP1, RPN1, C1QB, ANKRA2, ITGB3, ADRA2C, AHSP, CRLF1, ANXA11, EPHX2

Down-regulated or lower (28):
- ANO10 (anoctamin 10)
- BBIP1 (BBSome interacting protein 1)
- BLK (BLK proto-oncogene, Src family tyrosine kinase)
- CDK4 (cyclin dependent kinase 4)
- CES3 (carboxylesterase 3)
- CHRNA4 (cholinergic receptor nicotinic alpha 4 subunit)
- CLEC4A (C-type lectin domain family 4 member A)
- CLOCK (clock circadian regulator)
- CLPP (caseinolytic mitochondrial matrix peptidase proteolytic subunit)
- COLGALT2 (collagen beta(1-O)galactosyltransferase 2)
- DLEC1 (DLEC1 cilia and flagella associated protein)
- DUSP3 (dual specificity phosphatase 3)
- EPB41L1 (erythrocyte membrane protein band 4.1 like 1)
- FOLH1 (folate hydrolase 1)
- GADD45A (growth arrest and DNA damage inducible alpha)
- HFE (homeostatic iron regulator)
- HLA-DMB (major histocompatibility complex, class II, DM beta)
- IKBKE (inhibitor of nuclear factor kappa B kinase subunit epsilon)
- LSR (lipolysis stimulated lipoprotein receptor)
- MRPL58 (mitochondrial ribosomal protein L58)
- MYL9 (myosin light chain 9)
- NRP1 (neuropilin 1)
- RECK (reversion inducing cysteine rich protein with kazal motifs)
- RUVBL1 (RuvB like AAA ATPase 1)
- SCRN1 (secernin 1)
- SLC5A6 (solute carrier family 5 member 6)
- TDRD3 (tudor domain containing 3)
- TRAM2 (translocation associated membrane protein 2)

Gene list: CPC002 PC3 24H-vincristine sulfate-10.0
